TADA2A
Homo sapiens, Harmonizome dataset CM4AI KOLF21J CRISPRi Gene Perturbation Atlas

transcriptional adaptor 2A. Many DNA-binding transcriptional activator proteins enhance the initiation rate of RNA polymerase II-mediated gene transcription by interacting functionally with the general transcription machinery bound at the basal promoter. Adaptor proteins are usually required for this activation, possibly to acetylate and destabilize nucleosomes, thereby relieving chromatin constraints at the promoter. The protein encoded by this gene is a transcriptional activator adaptor and has been found to be part of the PCAF histone acetylase complex. Several alternatively spliced transcript variants encoding different isoforms of this gene have been described, but the full-length nature of some of these variants has not been determined. [provided by RefSeq, Oct 2009] (NCBI Entrez Gene Database, 6871)

Set type: gene perturbation
Association: gene-gene perturbation associations by differential expression of gene A following perturbation of gene B
Measurement: gene expression by RNA-seq

Increased expression (230):
IZUMO1, GNLY, TXNDC8, NXPH4, MUC6, FOXA2, HGF, TOMM20L, RASSF10, CCL5, DCDC2, RXFP1, SCG2, C1orf53, TAS2R31, ZNF99, USH1G, TAS2R5, WEE2, CFHR3, HRH4, CD6, ASB15, FAM167B, KCNJ4,
ARHGAP30, ATP8B3, SHE, COPZ2, PNOC, PTK6, SLC37A2, CORO6, MYO16, SULT6B1, MYO1A, CRIP1, SLC28A2, GUCY2D, SLC16A8, TNFSF10, ZNF233, REN, TNFAIP3, THRSP, CXCL1, RGL4, HAS1, ABCG5, SP9,
C5orf58, ERLN, TRAPPC3L, ALX4, MGAM, ADGRG3, FRG2C, MYZAP, CSGALNACT1, CYLC2, TTR, WNT16, GPX5, OPRM1, ROPN1L, DUSP13B, CIMAP1B, PNMA8C, H4C14, TMEM272, DEUP1, SLC66A1, CFAP119, ODAD1, YPEL4,
ZNF441, GCSAM, BBS12, REC114, BHLHA9, TFEB, TLR8, OR2A12, GGACT, CXCL14, PSAPL1, ACTA1, APOBEC1, SLC9A2, LECT2, KCND3, HNF1B, PCDHGC3, MOV10L1, ABCB11, PLEK2, VCX3B, ALG10B, S100G, MYOT,
TUBA3D, CRYBA1, IER5L, ITGA11, KPNA7, P2RX7, CTXN2, APOB, MAP6, DUSP26, TMIGD3, ANKRD33, ABCA12, CD8B, CD86, CELA2B, ITPKA, APOL6, CYP2C19, DDX4, ADIRF, DACT3, NACAD, SULT2A1, SPINK9,
ARG1, KLK7, CCDC27, IGF2, BCO1, TEX19, WFDC1, PRPH, MAMDC4, GAL3ST2, CCDC158, LRRC43, GAB3, BRDT, MRLN, MSR1, EDN3, P2RX2, DGAT2, CHRNB2, GPR78, SLC4A1, IGIP, CLEC2A, RIBC1,
CLNK, SOX30, SOSTDC1, NXF3, SCIN, ACRBP, SPTB, FAM110D, RNF39, GSDMA, LOC105378220, LY6G6C, MIXL1, RIIAD1, ETV3L, POU5F2, VAV1, ATP10B, LYZL4, SYTL5, TMEM156, TGM2, AZU1, RBM24, TGM5,
GREM2, PF4V1, SLC17A8, FANCD2OS, CECR2, PNPLA8, CASP7, LAMC2, CHRNA5, HECA, ARFGEF3, ZFAND6, DSTN, PHF7, RBM19, PLCL1, TMEM26, SSBP4, NREP, MDM2, MAPK8IP2, ECEL1, ADAM11, PTGES3L, SEMA4D,
GEM, SPESP1, CFAP70, BCL6B, G0S2, CHD2, ZNF160, BACH2, CS, NBPF10, BLCAP, ASL, WDR26, ELAC2, MCM9, STYXL1, MFSD11, MED6, P4HA3, RAB18, DCTN1, RNPEP, SHISA6, BRWD1, RNF213,
SMCO2, SLC4A10, DDX23, GYS1, ABCC4

Decreased expression (123):
- PROM2 (prominin 2)
- GCKR (glucokinase regulator)
- NOS2 (nitric oxide synthase 2)
- KCNJ11 (potassium inwardly rectifying channel subfamily J member 11)
- REV1 (REV1 DNA directed polymerase)
- IFI16 (interferon gamma inducible protein 16)
- ZBTB42 (zinc finger and BTB domain containing 42)
- PCDHB4 (protocadherin beta 4)
- SPINK2 (serine peptidase inhibitor Kazal type 2)
- C22orf23 (chromosome 22 open reading frame 23)
- TTPA (alpha tocopherol transfer protein)
- LGR6 (leucine rich repeat containing G protein-coupled receptor 6)
- ZSCAN22 (zinc finger and SCAN domain containing 22)
- TIE1 (tyrosine kinase with immunoglobulin like and EGF like domains 1)
- ZNF804A (zinc finger protein 804A)
- NWD1 (NACHT and WD repeat domain containing 1)
- ICAM1 (intercellular adhesion molecule 1)
- SLC22A4 (solute carrier family 22 member 4)
- ATP1A4 (ATPase Na+/K+ transporting subunit alpha 4)
- ADAM29 (ADAM metallopeptidase domain 29)
- EXO5 (exonuclease 5)
- RPS15A (ribosomal protein S15a)
- SERP2 (stress associated endoplasmic reticulum protein family member 2)
- TLR3 (toll like receptor 3)
- RGS22 (regulator of G protein signaling 22)
- ABO (ABO, alpha 1-3-N-acetylgalactosaminyltransferase and alpha 1-3-galactosyltransferase)
- VSIG1 (V-set and immunoglobulin domain containing 1)
- SPEF2 (sperm flagellar and cilia associated 2)
- MESP2 (mesoderm posterior bHLH transcription factor 2)
- NBPF12 (NBPF member 12)
- ACSL6 (acyl-CoA synthetase long chain family member 6)
- REEP1 (receptor accessory protein 1)
- STAR (steroidogenic acute regulatory protein)
- LRRC8E (leucine rich repeat containing 8 VRAC subunit E)
- NPAP1 (nuclear pore associated protein 1)
- ANGPT4 (angiopoietin 4)
- RNPEPL1 (arginyl aminopeptidase like 1)
- RAMACL (RNA guanine-7 methyltransferase activating subunit like)
- PCDHA1 (protocadherin alpha 1)
- DDX60L (DExD/H-box 60 like)
- ACHE (acetylcholinesterase (Yt blood group))
- ATOX1 (antioxidant 1 copper chaperone)
- WDR7 (WD repeat domain 7)
- RPL12 (ribosomal protein L12)
- SNX11 (sorting nexin 11)
- MBD6 (methyl-CpG binding domain protein 6)
- MEIOC (meiosis specific with coiled-coil domain)
- SMAD5 (SMAD family member 5)
- RGS14 (regulator of G protein signaling 14)
- NOTCH2NLA (notch 2 N-terminal like A)
- RPL27 (ribosomal protein L27)
- EYS (EGF-like photoreceptor maintenance factor)
- G6PD (glucose-6-phosphate dehydrogenase)
- KHDRBS1 (KH RNA binding domain containing, signal transduction associated 1)
- WRNIP1 (WRN helicase interacting protein 1)
- TM9SF1 (transmembrane 9 superfamily member 1)
- EEF2 (eukaryotic translation elongation factor 2)
- ALKBH2 (alkB homolog 2, alpha-ketoglutarate dependent dioxygenase)
- TOM1L2 (target of myb1 like 2 membrane trafficking protein)
- RPL7L1 (ribosomal protein L7 like 1)
- CD82 (CD82 molecule)
- TTC39A (tetratricopeptide repeat domain 39A)
- CCDC33 (coiled-coil domain containing 33)
- PPP1R9B (protein phosphatase 1 regulatory subunit 9B)
- PKD2L2 (polycystin 2 like 2, transient receptor potential cation channel)
- MEDAG (mesenteric estrogen dependent adipogenesis)
- ZNF600 (zinc finger protein 600)
- SNAI3 (snail family transcriptional repressor 3)
- CCNE1 (cyclin E1)
- RAD51B (RAD51 paralog B)
- EEF1A1 (eukaryotic translation elongation factor 1 alpha 1)
- PPP1R3E (protein phosphatase 1 regulatory subunit 3E)
- LETM2 (leucine zipper and EF-hand containing transmembrane protein 2)
- ACRV1 (acrosomal vesicle protein 1)
- AMIGO2 (adhesion molecule with Ig like domain 2)
- EXOSC9 (exosome component 9)
- RUFY3 (RUN and FYVE domain containing 3)
- CASZ1 (castor zinc finger 1)
- RABEP1 (rabaptin, RAB GTPase binding effector protein 1)
- TBCA (tubulin folding cofactor A)
- THAP2 (THAP domain containing 2)
- RPL27A (ribosomal protein L27a)
- YKT6 (YKT6 vesicular SNARE protein)
- SMIM10L2A (small integral membrane protein 10 like 2A)
- DHX33 (DEAH-box helicase 33)
- ANO5 (anoctamin 5)
- TMEM198 (transmembrane protein 198)
- RPL8 (ribosomal protein L8)
- SDK2 (sidekick cell adhesion molecule 2)
- RPS17 (ribosomal protein S17)
- ZNF432 (zinc finger protein 432)
- EIF2AK3 (eukaryotic translation initiation factor 2 alpha kinase 3)
- EEF1G (eukaryotic translation elongation factor 1 gamma)
- RPS8 (ribosomal protein S8)
- EEF1A2 (eukaryotic translation elongation factor 1 alpha 2)
- COL1A2 (collagen type I alpha 2 chain)
- STARD3 (StAR related lipid transfer domain containing 3)
- PPP1R11 (protein phosphatase 1 regulatory inhibitor subunit 11)
- PIGG (phosphatidylinositol glycan anchor biosynthesis class G (EMM blood group))
- NIT1 (nitrilase 1)
- PCBP2 (poly(rC) binding protein 2)
- TET1 (tet methylcytosine dioxygenase 1)
- C9orf72 (C9orf72-SMCR8 complex subunit)
- KLHL9 (kelch like family member 9)
- RPS18 (ribosomal protein S18)
- ATF7IP2 (activating transcription factor 7 interacting protein 2)
- FXYD1 (FXYD domain containing ion transport regulator 1)
- SNORC (secondary ossification center associated regulator of chondrocyte maturation)
- CRYAB (crystallin alpha B)
- EIF3E (eukaryotic translation initiation factor 3 subunit E)
- INTS1 (integrator complex subunit 1)
- CPT2 (carnitine palmitoyltransferase 2)
- DEAF1 (DEAF1 transcription factor)
- ORMDL3 (ORMDL sphingolipid biosynthesis regulator 3)
- ACADM (acyl-CoA dehydrogenase medium chain)
- TSC22D3 (TSC22 domain family member 3)
- RPL36 (ribosomal protein L36)
- RPL37 (ribosomal protein L37)
- ARFIP2 (ARF interacting protein 2)
- PTER (phosphotriesterase related)
- RPL34 (ribosomal protein L34)
- PXMP2 (peroxisomal membrane protein 2)
- RPS10 (ribosomal protein S10)
